Organism: Homo sapiens
Source: BioGRID ORCS
Library: CRISPRn (Hundley, 2021) (CRISPRn, knockout, Cas9)
Format: Pool, positive and negative selection
Genes scored: 697
Analysis: Log2 Fold Change (L2FC)
Hit criterion: Score.1 (Log2FC) <= -0.3 AND Score.2 (p-Value) <= 0.01 OR Score.1 (Log2FC) >= 0.3 AND Score.2 (p-Value) <= 0.01
Study: Hundley FV (2021), PMID 33539788

Hits (13):
- LTN1 (listerin E3 ubiquitin protein ligase 1): Log2FC -0.464
- STUB1 (STIP1 homology and U-box containing protein 1): Log2FC 0.317
- VHL (von Hippel-Lindau tumor suppressor): Log2FC 0.348
- UBE3D (ubiquitin protein ligase E3D): Log2FC 0.359
- ZNF598 (zinc finger protein 598, E3 ubiquitin ligase): Log2FC 0.366
- UHRF1 (ubiquitin like with PHD and ring finger domains 1): Log2FC 0.383
- ZBTB17 (zinc finger and BTB domain containing 17): Log2FC 0.391
- HUWE1 (HECT, UBA and WWE domain containing E3 ubiquitin protein ligase 1): Log2FC 0.404
- UBR4 (ubiquitin protein ligase E3 component n-recognin 4): Log2FC 0.426
- BAP1 (BRCA1 associated deubiquitinase 1): Log2FC 0.439
- MNAT1 (MNAT1 component of CDK activating kinase): Log2FC 0.552
- NSMCE1 (NSE1 component of SMC5/6 complex): Log2FC 0.554
- ZBTB11 (zinc finger and BTB domain containing 11): Log2FC 0.613

Screen: Increased/decreased drug resistance in HAP-1, Cycloheximide 0.34 µM
The authors screened for human ubiquitin pathway genes, including 629 E3 ubiquitin ligases and 56 deubiquitinating enzymes (DUBs), whose knockout led to increased resistance to the specified drug (positive log2fc) or increased sensitivity to the drug (negative log2fc).|Biological process: Translation
Cells: HAP-1 (Chronic Myelogenous Leukemia Cell Line)
Setup: Drug Exposure, 8 Days, Cycloheximide 0.34 µM
Phenotype: response to chemicals
